# A549 BUSULFAN 10UM 24H

Organism: Homo sapiens
Source: Enrichr library Sciplex Drug Perturbation Signatures 2025
Set type: genes differentially expressed after treatment with a drug or compound
Resource: https://jaspar.elixir.no/

Up-regulated or higher (500):
TMED3, GLYR1, S100A4, GNB1, HDGF, PTMS, GYS1, COX7C, LRRFIP1, RBM47, POU2F1, UBE2Z, GOSR1, SGPP1, COL5A2, SCARB1, SULF2, PIGM, EIF4G1, TUSC3, INTS8, MTPN, CLCN5, GCN1, ZSWIM6,
ATP1B1, KHSRP, CEACAM6, BHLHE40, MYO9A, ARL4C, RPS8, HMOX2, ALDH3A1, ECE1, PUM3, YWHAZ, DNAJC2, S100A11, PUS7, TSPAN14, NFATC2IP, SUZ12, CIAPIN1, VMP1, ZDHHC9, LMNA, HSPBP1, DSPP, TMED10,
DPP8, UQCRQ, BRI3BP, METTL2A, TOMM40, RPS6KA3, ENO1, ABCC2, LRBA, NAGLU, SERPINA2, AHNAK2, CBFA2T2, MBD4, PRDX1, GRIN2B, SHMT1, BLTP2, GOLM1, IGF2BP3, RAB10, SRRM2, UBE2H, GOLPH3L, DOCK1,
FAT1, UBE2G1, ERCC1, TK1, STAG2, EMC3, SPATS2L, TFG, TOB2, LIN52, SMG1, ELF3, SLC7A5, EEF1D, MVB12A, CCDC80, CLU, MUSK, KIF4A, NEDD9, MISP, CENPF, MORC4, PSD3, TRPC4AP,
LRP8, ARHGEF28, SET, SEPTIN9, TGFB2, RPL23A, TRIOBP, CAVIN1, KIF1B, ITPKC, TOGARAM1, CCDC88A, ELOVL6, CPT1A, DBI, TMSB10, ILF3, C2CD3, VCAN, RAVER2, ELF2, CTSD, AKR1B10, SERPINE1, HIPK2,
BABAM2, PARD3, CHD1, PHF14, GPRC5A, MRTFA, IPO9, MAP3K2, TRIM56, CORO1C, SDC1, SLC45A4, SMCHD1, PRIM1, APTX, POLR2L, NDUFS6, EGLN1, PHACTR2, MCM6, VAPA, PLEKHA7, ZFP36L2, RPL4, HSPA4,
DFFA, MBOAT7, SNTB2, PRKD1, TRIML2, LARP1B, SLX4IP, EEA1, CEBPZ, FANCA, GNAS, XPR1, HSPA5, GON4L, VEZT, MYO18A, GALNT1, FUS, MEIS2, RMND5B, PFN1, DGAT1, ITPK1, NLGN4Y, CLDN2,
TCEA1, FBXO22, FBXW7, MIS18BP1, CAPN1, FUT8, WDR41, PLOD2, RNF103-CHMP3, TUBB, BBX, LRP10, TPT1, SEMA3C, RCAN2, TSKU, STK32B, NUMB, ANXA1, NR1H2, BTRC, RPS29, ZFR, LPIN1, PYM1,
POLR1B, TAC4, UBL4A, ANXA4, CPNE8, MAP3K15, PROCR, CANX, MAP4, PPA2, MAPKAP1, TANC1, CCDC137, GLO1, CTSB, MAP7, COX5B, SON, ERC2, SETD2, ATF4, ZNF83, CNKSR3, CAPZB, IQGAP2,
USP22, FBXO16, DCBLD2, CPNE3, TGFBI, RPL6, TERF2, RRM2, PTGS2, GORASP2, PTPRA, HSP90AA1, GMPS, HSP90B1, ROBO1, GATAD2B, GABPB1, VDAC1, RPL27, SIGMAR1, NCAPG, PKM, PYGB, EGFR, ATAD5,
YWHAB, GALNT15, FTL, ESRRB, CDC42, PARP4, TRAM1, ERGIC2, SH3PXD2A, RESF1, TGOLN2, FGD4, MAP3K5, MASTL, SLMAP, EEF1B2, MYL6, CRTC3, LARGE1, KPNB1, MED9, MYOF, MACROH2A1, U2AF2, PLEC,
TACC3, NBDY, CSE1L, LONP2, SQLE, ASTN2, DDRGK1, SEC61A1, PAPOLA, ATAD2, UBTF, PRKCE, NR3C1, AP2B1, AKR1B1, PTEN, ZNF451, SF3A3, TRIM25, ALDH1A1, RPLP1, KTN1, ABCF2, CCT4, ADAM9,
USP11, BMPR1A, RABL6, RSPO3, PTPN9, ANAPC5, GFOD2, ANKLE2, ATAD1, ROCK2, PIGK, FLNB, RDH11, DHX36, CCT3, CXXC1, OSBPL11, ITFG1, SEC63, RPL38, MRPS27, IL17RA, TRAK2, GATD1, MANSC1,
KLHL36, LRP6, BTBD9, ARHGEF11, LEMD2, HSD17B12, HEATR1, ANKRD13C, MYEOV, ANKS6, RPL7A, NXN, APRT, VKORC1, NRIP1, NT5DC2, SNRNP40, IRF3, RPL37A, WWC3, NAP1L4, NAE1, ARHGAP9, WARS1, TXN2,
TBL1XR1, FARSB, NCOA3, CHD8, PDS5A, KDSR, B9D1, ANKRD52, SOS1, DOCK5, TCF7L2, DIP2C, ZFAND3, GPX2, AFG2A, UPF2, AKR1C2, EIF4G2, TGFBRAP1, TNPO1, ARHGAP18, CTBP2, TBC1D4, NFAT5, TFDP2,
FBXO34, CLMN, RPS4X, UBA2, C1QBP, DCP2, AHCY, NUCKS1, TNS3, RPL8, SH3KBP1, BPTF, RNFT2, ACSL3, MBNL1, ACTN4, METTL15, IPPK, USP32, ADAM10, NACC2, CAND1, DHX57, DSCAM, VPS53,
DNPEP, SLC9A7, SCARA5, OCIAD1, LMBR1, RIOX2, MMAB, CKB, ABHD3, CSNK1G3, DDX17, HSD17B10, AATF, ADGRG6, B3GALNT2, KDELR1, PROC, FBXL17, S100A10, SF1, SCO1, KANK1, UVRAG, BCAS1, PPA1,
WDR1, SH2D4A, HCFC1, ATL2, KRT18, NFE2L1, BRMS1L, DIAPH1, CCNT1, RPL19, PEAK1, NDFIP1, PDE3A, ARHGAP29, CRTAP, KIF5B, SPTBN1, DDB2, SCAF11, OLA1, DHX9, DNAJC13, KRT8, KIF2A, NCAPD2,
MICU1, GPR108, MAP2K5, ZMYND8, SMYD4, CDKAL1, GSR, LAMB1, TUBA1B, DNAJB14, RPL23, FLNA, COX8A, LRIF1, ARHGAP22, KDM2A, MYO19, CTCF, DEGS1, RPS19, ZNF367, ZYG11B, VHL, UBB, RAD21,
DST, GAPDH, SRPK2, PHGDH, PPP3CA, FAF2, KRT81, STAT5B, AKR1C1, NEDD4L, PTTG1IP, GTF2H3, GPS1, NRCAM, TIAL1, LYN, FAM107B, KDM4B, CYB5B, RNGTT, EPB41L2, S100A6, CAMSAP2, MAPK1, NRP2

Down-regulated or lower (500):
MTUS1, TRERF1, RASA2, CNTNAP3B, SMARCC1, TEAD1, EVA1C, CERS6, AKR1C3, HIBCH, MSI2, WWC1, TRA2A, FGFR1, MRRF, TMC5, MIA2, USP36, FN1, SMAD6, ZDHHC21, HM13, MACROD2, RBSN, ALDH3B1,
GTF3C2, CRIM1, PECR, GNPDA1, TOP1, LRMDA, HJURP, PRMT1, HNRNPC, ETF1, BCAS3, SLTM, TMEM65, DYNC1H1, VPS54, ALPK1, TMEM117, HNRNPUL1, PSMF1, NSMCE2, PRTG, EFNA5, RPL28, THADA, ABCC3,
UBAP2, SRSF10, RDH10, ZBTB4, TSC2, ABCC4, FGB, AOPEP, CMTM4, ARIH1, PICALM, LUC7L3, DRC8, KYNU, SLC38A1, WRN, MUC5B, CMTM8, ELP4, NBEA, DIS3L2, ANXA7, HSPA9, ATOSA, CRLF3,
POC5, ALCAM, CLIP2, SLC23A1, PPM1H, ARHGEF2, ELP3, ANKAR, UPF3B, ZSWIM5, CLINT1, RBMS1, SLC22A3, HORMAD1, P4HA1, MPG, HIP1, HNRNPL, KIF18B, XRN2, CHN1, CTDSPL, CA12, BRIP1, SCAI,
LPP, RAB27B, AK1, RACK1, CORO2A, PRG2, PRELID2, MEF2A, ERBIN, LPGAT1, FHIT, UNK, SEL1L3, LSR, MORF4L1, NEO1, PRKCA, SMARCC2, PTPN4, RPS27A, AP3B1, CYSTM1, NUFIP2, MDM2, MYO1B,
PDLIM5, DAPK1, DERA, RNF19A, TBC1D22A, RBMS2, NEK7, SEC23A, VPS35L, RHEB, ERC1, SEC11A, STAU1, PLEKHH2, PCED1B, BICC1, PLD5, MTA3, NT5C2, LARS2, MEIS3, UBE2E2, RPS6KC1, MCU, LSM12,
KLHDC10, TAOK3, KIAA1328, ANKRD30A, PTGES3, TPM4, MAST2, ANKFY1, ZMYM4, PRKRIP1, SERINC5, SQSTM1, CADM1, FRMD3, HSPD1, DNAAF9, RERG, IDE, KANTR, ARHGAP42, EZR, SNAP25, GCNT3, ABI2, TMEM41B,
TMEM245, SLC9A8, AFF1, SLC25A13, ZNF331, TET3, RAB2A, SYNJ2, ZC3H15, KMT2C, HNF1A, IGF1R, TCF12, PDIA4, PDIA3, PLAA, MAML3, RPTOR, PPP2R5E, VSIG10, APP, MAP3K21, CSNK1A1, ADPGK, NFE2L2,
RAI14, EXOC4, UBE2D2, DHRS3, DROSHA, EWSR1, PPP1R12A, GOLGA4, TFCP2, NPLOC4, ARRB1, HSPA4L, IGSF1, MLPH, NEDD4, TBC1D5, FTH1, SMYD3, SRRM1, RCC1, PKN2, RSL1D1, UBR4, FAM222B, BRWD3,
GALK2, DSCAML1, ENAH, SIPA1L3, ZKSCAN1, SMIM44, RPH3AL, PDE4D, RBM6, ZSWIM7, SYNE1, PRPF4, UBE2K, ITGB5, CHST11, PITPNA, NAP1L1, RIN2, MYO1D, TRPM7, TSR1, HIPK3, LGR4, MCTP1, ANXA2,
NOL8, PRKCSH, CDK12, PTPRF, WIPI1, CNNM2, RPL18, C5, EMSY, GTPBP4, NCOR1, NHS, OPHN1, GPATCH8, COP1, MZT2A, IQCB1, COPA, MAN2C1, ZNF566, PLK2, ARFGAP3, ZBTB20, XPO1, KIAA1671,
CATSPERB, RIOK3, RABAC1, INPP4B, GPATCH2, SEZ6L2, RNASE3, FMNL2, IGBP1, RBBP8, RLF, FXR1, TTC3, AKAP12, PHF12, IRS2, EYA4, DTNB, ST6GAL2, THSD4, MAU2, DCP1A, EIF2AK3, RBM39, CTNNA1,
GOLM2, SKIL, RRAS2, NR4A2, SERPINB1, PDE7B, R3HDM1, EML4, FGD6, PLCB1, TM4SF1, USP34, GRIN2D, MBTD1, VAV3, AKAP13, PCGF5, MYO10, LONP1, GMDS, TFPI, ARID1A, FILIP1, ASPH, VTI1A,
SEC31A, HPGD, TNFAIP8, SMOC1, PIR, PSME3IP1, FCGBP, CALR, FOSL1, FAF1, FGA, LRPPRC, TTC28, FOXK1, CAMKMT, ATE1, PTPN12, RO60, DCAF6, GRAMD1A, TPM1, BICRAL, NRG1, PHKB, CREB3L2,
TNFRSF10B, CD55, KLHL24, ARHGAP26, CACNA1D, PDZD8, NPM1, ALG8, PPP1R21, TXNRD1, GFPT1, WWP2, JMJD1C, NEK9, LHFPL2, PPIB, AHCTF1, PON3, R3HDM2, UBE2R2, RSRC1, THSD7A, CSGALNACT1, SSR3, RTN4,
MUC5AC, GTF2IRD1, RNF149, ATXN3, CDC42BPB, KDM4C, NF1, ESF1, CUX1, RNF111, YME1L1, USPL1, ZNF280D, TAF2, LSM14A, SBF2, HECW1, FADS2, GPC6, STK10, SPTAN1, ANKRD27, KCNT2, ZZZ3, TCIRG1,
PMEPA1, PRKD2, ARID2, RHOQ, EXT1, PRPF3, SLC44A1, PLA2R1, RALGAPA2, NFX1, KATNBL1, PDZD2, CHD7, WDR44, PTPRM, PTGR1, HEATR5B, RHPN2, ANP32A, ACBD6, FOXP1, TADA2A, MAVS, HDGFL3, SPIDR,
RNF213, TACC2, ZCCHC7, PHYKPL, INTS2, CAMK2D, OSMR, IMMT, UBXN4, RNF216, AKAP8L, CDC123, TP53, CNTN1, SPATS2, GPCPD1, EPAS1, ARID1B, CCDC57, MRPL13, TIMELESS, PATJ, KLF5, TPR, FBXO21,
TOP2B, AAK1, SF3A2, LARP4B, CAMK2N1, SKP1, CDK13, LCLAT1, CSTPP1, KPNA4, ST3GAL3, USP14, ANKRD44, NBEAL1, MYO1E, LUC7L, DLGAP3, PRKACB, CEP112, YWHAE, CUEDC1, NAA25, TESC, WWOX, SNRPD2,
PRRC2B, HERC1, AVL9, USP3, SNRNP200, SIRT1, PCSK6, MEGF8, RPL13A, KLHL20, NRP1, MKLN1, PRKAG1, DOCK9, COMMD1, MYRF, METTL16, VDAC2, HSP90AB1, GBE1, RABGAP1L, CP, ANKIB1, ANXA11, PAFAH1B1
